# CRCGN015_HEPG2_48H:L18

Organism: Homo sapiens
Source: Harmonizome dataset Carcinogenome Chemical Perturbation Carcinogenicity Signatures
Set type: small molecule perturbation
Association: gene-small molecule perturbation associations by differential expression of gene following small molecule perturbation
Measurement: gene expression by L1000 assay

2,3-dibromo-1-propanol 11.2 um perturbation at 48 h in HEPG2 (Carcinogenome)

Increased expression (2):
ANO10, TCTN1

Decreased expression (6):
HSD17B11 DNAJA3 HMGCS1 PCCB CPSF4 KCNS3
